# CDR2L

Organism: Homo sapiens
Source: Harmonizome dataset CM4AI KOLF21J CRISPRi Gene Perturbation Atlas
Set type: gene perturbation
Association: gene-gene perturbation associations by differential expression of gene A following perturbation of gene B
Measurement: gene expression by RNA-seq

cerebellar degeneration-related protein 2-like.  (NCBI Entrez Gene Database, 30850)

Increased expression (186):
NLRP8, SPDYE11, MAGED4, ACVRL1, CD68, TRPV6, SLC39A5, ADAD2, SIGLEC1, TKTL1, PCDHGB3, TNNI2, CABP4, IL22RA1, ANKRD22, GPR55, DNAJC5B, RASL10A, NAA11, SP6, MROH2A, AMPD1, CD3D, NFE2, CD22,
FXYD3, OR5A1, PODN, IL23R, PCDHGA12, RNASE9, FGF6, CATSPERH, IL18R1, GPAT2, RTP4, SPACA7, SIX3, MS4A6E, UGT2A1, PROC, TMPRSS3, RD3, ACER1, PNLIPRP2, GPR35, ROPN1L, C3AR1, CCN3, PLAAT4,
RTL9, PLPP4, JAML, H2BW1, OR52P1, STRIT1, PNPLA1, OR10AG1, KLHL35, BPIFA2, DNMT3L, OR2A1, LIPJ, MTNR1B, GGT5, CCDC17, CCR6, DSG1, CBLN3, MSX2, CYP3A4, LRIT3, MIP, VCX3A, TIMD4,
C3orf85, RP1, OR7G2, DRD2, KCNF1, SERINC4, WFDC1, SLC32A1, FATE1, LCNL1, ERICH3, ZSCAN4, LRRC46, APOF, FBXO39, HKDC1, KRT17, OR3A1, PCDHGA4, ISLR, PPP1R14C, FOXS1, OR52N2, LRRC24, GOLGA8J,
ROS1, CAPSL, DEFB136, CYTH4, PSG6, LHX5, OTOP1, ITGB3, ABCB1, CFAP47, PDZRN4, CIDEA, HSF4, PRSS55, LAMP3, ACKR3, OR8J1, CIB4, SPNS3, FRMPD1, MLC1, RNF224, FUT3, PRRX1, EPO,
AK8, TAS2R46, TSPAN32, SNTN, TECRL, ASAH2, PRSS54, RAD52, ADPRH, SPINK1, MMP28, LRCH3, ZNF513, C4orf50, TJP2, LAMP5, FCGBP, TCHP, TTC39B, ARMC5, PSD4, ADCY8, ELP2, LGALS3, CPHXL2,
SSTR1, DOT1L, COL1A2, DEK, SLC2A1, TMPRSS5, PTPN7, KRTAP13-4, OR56A1, GJA9, PLAC8, CLPSL1, NOS2, ADGRE3, CLCF1, RNF149, USP2, DNAH8, NXPH1, SRBD1, ARHGAP33, LPP, HYDIN, ADCY10, FGD5,
PLD3, KLK5, PBX3, PIGC, CDK12, LRRC28, SDF4, EFCAB10, LAMB1, HAAO, TRIML2

Decreased expression (111):
- NLRP10 (NLR family pyrin domain containing 10)
- PRSS21 (serine protease 21)
- NRGN (neurogranin)
- ICAM4 (intercellular adhesion molecule 4 (Landsteiner-Wiener blood group))
- COLEC11 (collectin subfamily member 11)
- SPDYE6 (speedy/RINGO cell cycle regulator family member E6)
- RAB36 (RAB36, member RAS oncogene family)
- ZNF597 (zinc finger protein 597)
- NAT16 (N-acetyltransferase 16 (putative))
- FAM216B (family with sequence similarity 216 member B)
- PCDHB13 (protocadherin beta 13)
- PRSS22 (serine protease 22)
- ALDH8A1 (aldehyde dehydrogenase 8 family member A1)
- KCNIP3 (potassium voltage-gated channel interacting protein 3)
- UBE2V2 (ubiquitin conjugating enzyme E2 V2)
- GABRA1 (gamma-aminobutyric acid type A receptor subunit alpha1)
- LRRC63 (leucine rich repeat containing 63)
- CD300A (CD300a molecule)
- RCSD1 (RCSD domain containing 1)
- EVPL (envoplakin)
- CSTL1 (cystatin like 1)
- DUSP15 (dual specificity phosphatase 15)
- RGL4 (ral guanine nucleotide dissociation stimulator like 4)
- ABCA10 (ATP binding cassette subfamily A member 10)
- FOXN4 (forkhead box N4)
- ADAM8 (ADAM metallopeptidase domain 8)
- LCN2 (lipocalin 2)
- FMO2 (flavin containing dimethylaniline monoxygenase 2)
- MLIP (muscular LMNA interacting protein)
- CFAP126 (cilia and flagella associated protein 126)
- C2CD4C (C2 calcium dependent domain containing 4C)
- MGAM (maltase-glucoamylase)
- TEX29 (testis expressed 29)
- PCDHGA7 (protocadherin gamma subfamily A, 7)
- EFCAB9 (EF-hand calcium binding domain 9)
- KLHDC1 (kelch domain containing 1)
- MYZAP (myocardial zonula adherens protein)
- P2RY13 (purinergic receptor P2Y13)
- SCRG1 (stimulator of chondrogenesis 1)
- UBE2D2 (ubiquitin conjugating enzyme E2 D2)
- QPRT (quinolinate phosphoribosyltransferase)
- TUBA1C (tubulin alpha 1c)
- ANGPTL4 (angiopoietin like 4)
- EXOC1 (exocyst complex component 1)
- PRKCD (protein kinase C delta)
- B9D2 (B9 domain containing 2)
- SERF2 (small EDRK-rich factor 2)
- ASAH2B (N-acylsphingosine amidohydrolase 2B)
- VARS2 (valyl-tRNA synthetase 2, mitochondrial)
- TRIB2 (tribbles pseudokinase 2)
- ATXN1L (ataxin 1 like)
- NEXN (nexilin F-actin binding protein)
- PPP2CA (protein phosphatase 2 catalytic subunit alpha)
- IKZF1 (IKAROS family zinc finger 1)
- ITPRIP (inositol 1,4,5-trisphosphate receptor interacting protein)
- SPCS1 (signal peptidase complex subunit 1)
- PPP1R11 (protein phosphatase 1 regulatory inhibitor subunit 11)
- LZTR1 (leucine zipper like post translational regulator 1)
- FAM161A (FAM161 centrosomal protein A)
- DEUP1 (deuterosome assembly protein 1)
- SLC17A6 (solute carrier family 17 member 6)
- C3orf49 (chromosome 3 open reading frame 49)
- KCNJ10 (potassium inwardly rectifying channel subfamily J member 10)
- GLIS1 (GLIS family zinc finger 1)
- KMO (kynurenine 3-monooxygenase)
- PPA1 (inorganic pyrophosphatase 1)
- L3MBTL3 (L3MBTL histone methyl-lysine binding protein 3)
- PCIF1 (phosphorylated CTD interacting factor 1)
- DCP1B (decapping mRNA 1B)
- SLC25A20 (solute carrier family 25 member 20)
- ANKRD7 (ankyrin repeat domain 7)
- ATP6V1G1 (ATPase H+ transporting V1 subunit G1)
- FLT3LG (fms related receptor tyrosine kinase 3 ligand)
- TRAF1 (TNF receptor associated factor 1)
- ATR (ATR checkpoint kinase)
- STX3 (syntaxin 3)
- KANSL3 (KAT8 regulatory NSL complex subunit 3)
- ECE2 (endothelin converting enzyme 2)
- UPK1A (uroplakin 1A)
- H3C8 (H3 clustered histone 8)
- PDCD10 (programmed cell death 10)
- GTF2H2C (GTF2H2 family member C)
- ELOC (elongin C)
- CDS1 (CDP-diacylglycerol synthase 1)
- DLG1 (discs large MAGUK scaffold protein 1)
- ZNF600 (zinc finger protein 600)
- KCNK6 (potassium two pore domain channel subfamily K member 6)
- ZC3HC1 (zinc finger C3HC-type containing 1)
- NEK1 (NIMA related kinase 1)
- KPNA3 (karyopherin subunit alpha 3)
- MYT1 (myelin transcription factor 1)
- RYR2 (ryanodine receptor 2)
- ZBED1 (zinc finger BED-type containing 1)
- FIZ1 (FLT3 interacting zinc finger 1)
- YIPF6 (Yip1 domain family member 6)
- CYTL1 (cytokine like 1)
- NDUFS2 (NADH:ubiquinone oxidoreductase core subunit S2)
- ZNF8 (zinc finger protein 8)
- CCNDBP1 (cyclin D1 binding protein 1)
- CLTA (clathrin light chain A)
- NSG1 (neuronal vesicle trafficking associated 1)
- ZSCAN30 (zinc finger and SCAN domain containing 30)
- USP44 (ubiquitin specific peptidase 44)
- TMEM256 (transmembrane protein 256)
- SMG7 (SMG7 nonsense mediated mRNA decay factor)
- DHRS4L2 (dehydrogenase/reductase 4 like 2)
- ETV6 (ETS variant transcription factor 6)
- FXN (frataxin)
- CAVIN1 (caveolae associated protein 1)
- TCEAL1 (transcription elongation factor A like 1)
- VPS28 (VPS28 subunit of ESCRT-I)
